Organism: Homo sapiens
Source: Enrichr library RNAseq Automatic GEO Signatures Human
Set type: genes differentially expressed between conditions of a GEO RNA-seq study

Up-regulated or higher (250):
AC018755.18, ACTA2, ADA, ADAM8, ADAP1, ADAR, ADGRE5, AEN, AGRN, AHRR, APOBEC3G, APOE, APOL1, APOL3, APOL6, ARHGAP22, ARHGEF3, ASCC3, ATF3, ATP10A, ATP2C1, B2M, BAX, BBC3, BHLHE40,
BIN2, BIRC3, BMF, BST2, BTG2, BTN3A3, CAPN2, CASP1, CD38, CD68, CD69, CD70, CD74, CDK18, CDKN1A, CHD6, CHMP5, CIMAP1B, CMPK2, CMTR1, CNP, COL6A2, COL9A2, CRHBP, CXCL8,
CYLD, CYP1B1, CYTH4, DCP1B, DDB2, DDIT4, DDX60, DDX60L, DENND2D, DHX58, DRAM1, DRAP1, DTX3L, EDA2R, EGR1, EIF2AK2, EPSTI1, FAM117A, FAS, FBXO6, FDXR, FOSL1, GADD45A, GBP1, GBP2,
GBP4, GBP5, GDF11, GDF15, GFI1B, GRINA, GRN, GTPBP1, H1-0, H2AC6, H2BC21, HDAC5, HELZ2, HEMGN, HERC5, HERC6, HLA-A, HLA-B, HLA-C, HLA-E, HLA-F, IER5, IFI16, IFI27, IFI30,
IFI35, IFI44, IFI44L, IFI6, IFIH1, IFIT1, IFIT3, IFIT5, IFITM1, IFITM3, IL2RG, IL4R, INKA2, IRF1, IRF7, IRF9, ISG15, ITGAL, ITPR1, JAK3, JUN, JUNB, KLHDC7B, LAG3, LAP3,
LAPTM5, LGALS3BP, LGALS9, LY6E, MAFF, MAMDC4, MAP1A, MDK, MDM2, MOV10, MT2A, MVP, MX1, MX2, MYD88, N4BP1, NAPA, NCOA3, NCOA7, NFE2L3, NFKB2, NFKBIA, NLRC5, NMI, NOTCH1,
OAS1, OAS2, OAS3, OGFR, OGFRL1, OPTN, PARP10, PARP12, PARP14, PARP9, PDE7A, PHF11, PHLDA3, PHPT1, PIK3AP1, PIM2, PLEC, PLEKHO1, PLIN2, PLSCR1, PLXNB2, PML, PNPT1, POLH, POU2F2,
PPP1R15A, PSMB8, PSMB9, PTGER4, RAB13, RASAL3, RASGRP3, RBCK1, RELB, RGS12, RIGI, RNF19B, RNF213, RP11-467L13.5, RPS27L, RSAD2, RTP4, SAMD9, SAMD9L, SAMHD1, SAMSN1, SAT1, SCHIP1, SEMA7A, SESN1,
SESN2, SHFL, SHISA5, SIGLEC14, SNX20, SP100, SP110, SPATS2L, SQOR, SQSTM1, ST3GAL1, ST3GAL2, STAP1, STAT1, STAT2, STK17A, TAP1, TAP2, TDRD7, THBS1, THEMIS2, TMBIM1, TMEM229B, TMT1A, TNFAIP3,
TNFRSF10B, TP53INP1, TRANK1, TRIM14, TRIM21, TRIM22, TRIM25, TRIM38, TRIM5, TRIM69, TYMP, UBA7, UBE2L6, UNC93B1, USP18, UTRN, VIM, VWA5A, VWCE, XAF1, XPC, ZBTB7B, ZMAT3, ZNF385A, ZNFX1

Down-regulated or lower (250):
QARS, TLE1, FAM168B, E2F8, ELOVL6, NNT, CDCA7, RPL7, MAZ, NECTIN1, PXMP2, RPL6, ODC1, PASK, PRXL2B, POLA1, TRAP1, FN3K, NUDT3, DDX11, DLG1, ICMT, MPZL1, AHCY, ISYNA1,
MT-CO3, SREBF1, EIF3L, POLE, NUP210, SLC37A4, CENPM, NT5DC2, PABPC4, PCSK9, FRMD6, TMEM106C, GINS1, GPI, PRR11, TK1, DCXR, TTLL12, DPY19L3, DHX9, ENOSF1, MATK, TAF15, GINS2, TIMELESS,
MCM6, MCM7, TFDP1, SLC29A1, MACROD1, ALAD, CAD, CGREF1, PLCXD1, DNM1, MYC, ADGRA3, KCTD15, AIF1L, FASN, LPCAT3, ATP5F1A, MIF, PAQR4, DUT, LDHB, ATP5MC1, CIDEB, PRDX2, PCYT2,
MTHFD1, AKR1B1, PPIA, WEE1, DNAAF5, SLC25A39, HBB, ABCA2, MCM2, TONSL, ARHGAP33, RPL22, UHRF1, GLB1L2, HMGB1, BDH1, EEF1B2, ST6GAL2, SLC25A1, AMT, SLC25A6, CD320, GCAT, HAUS4, HMGA1,
PRPF8, ISOC1, TLN2, H2AZ2, LRRC45, CDC45, ATP13A3, MTRNR2L8, PRKAR2A, ADISSP, DPYSL2, TFR2, NAP1L1, NME4, SPTBN2, SLC2A4RG, MGST1, UGGT1, SRSF2, MRPS27, TOP2B, MARCKSL1, BCAT2, PDZD8, HSPD1,
RPLP0, CARS2, EIF4B, TBC1D16, IPO5, CHTF18, SHMT2, SLC16A1, C21orf58, B4GALT2, RPL4, FAM120A, MTRNR2L4, MTATP6P1, WDR90, CS, CTNNAL1, ZWINT, SCD, MCM5, RRM1, NPM1, OXCT1, SIGMAR1, CHML,
DPY19L1, HELLS, RPL23, NRXN2, PRKAR2B, LBR, PHGDH, IGLL1, MRPS34, MT-ND5, CTSG, CERK, TUBA1B, SAMD1, PABPC1, SSRP1, HNRNPA0, CLGN, PAICS, MCM3, CBX5, POLD2, TXNDC5, NREP, BCAT1,
SLC25A3, HADH, TTC3, DHFR, LDHA, CEP78, SLC25A5, RPS3A, TBCD, RPL7P1, EEF2, SKP2, NME2, GPAA1, RPS7, PKLR, IMPDH2, MAGED1, PM20D2, RAC3, ICAM4, PC, EEF1A1, ACO1, CDCA7L,
RFLNB, MT-ATP6, MAPKAP1, ACTL6A, SRSF1, MTRNR2L6, NRGN, EIF4EBP2, MYBL2, TRIB2, TMEM97, DSTN, MT-CYB, LRPPRC, RPS23, OSTC, AZU1, MCM4, UNG, RPL17, LTA4H, ACACA, TSN, STMN1, BRI3BP,
MIPEP, PPA1, TPM1, PKMYT1, RPS2, TBC1D4, PRTN3, VAT1, FBRSL1, SACS, VARS2, VPS25, KLHDC3, ALDH5A1, ATP13A2, OBSCN, RNASEH2A, UBE4B, RAN, TUFM, FOXRED2, RPL5, PFAS, ATP5PB, PRKDC

Gene list: Sickle Endonucleases Donor Templates GSE131387 7
Study: GSE131387
